# MGS449 Human left ventricle viral cardiomyopathy v healthy GSE1145

Organism: Homo sapiens
Source: Enrichr library SysMyo Muscle Gene Sets
Set type: genes differentially expressed in disease samples or models against controls
Resource: http://sys-myo.rhcloud.com/

Up-regulated or higher (75):
CTD-2339F6.1, GDF7, PTN, CCDC178, ZBTB26, TZMP1, TRMT2B, PREX2, UBLCP1, RTP4, POLK, RP11-263K19.4, FZD6, TRAPPC13, AC003075.4, SMOC2, RFTN2, LUM, ZNF627, RRAGB, FRZB, RBM43, RP11-5C23.1, DPH3P1, ZNF253,
RP11-115A15.2, OMD, MBIP, ZNF117, PDE5A, MME, IMMP1L, MCM4, CEBPZOS, RP11-686D22.8, RTL3, ECM2, ZNF436-AS1, OGFRL1, ANTXR1, FUT8, DENND4C, STX17-AS1, KRABD5, MPHOSPH9, IFI44L, ZNF277, TRIL, ZNF91, ZNF85,
KCNA5, KRT75, MOSPD2, RSAD2, ANAPC10, C20orf202, CTD-2260A17.2, ZNF138, RP5-1068E13.7, KCNAB1, MYNN, NME5, PTPN20, OGN, BMP4, ZNF654, IKZF5, SNTB1, RP11-12G12.7, NCK1-DT, NDNF, C2orf76, AK5, HAPLN1, ZNF571

Study: GSE1145
